CAV3
Homo sapiens, Harmonizome dataset LINCS L1000 CMAP CRISPR Knockout Consensus Signatures

caveolin 3. This gene encodes a caveolin family member, which functions as a component of the caveolae plasma membranes found in most cell types. Caveolin proteins are proposed to be scaffolding proteins for organizing and concentrating certain caveolin-interacting molecules. Mutations identified in this gene lead to interference with protein oligomerization or intra-cellular routing, disrupting caveolae formation and resulting in Limb-Girdle muscular dystrophy type-1C (LGMD-1C), hyperCKemia or rippling muscle disease (RMD). Alternative splicing has been identified for this locus, with inclusion or exclusion of a differentially spliced intron. In addition, transcripts utilize multiple polyA sites and contain two potential translation initiation sites. [provided by RefSeq, Jul 2008] (NCBI Entrez Gene Database, 859)

Link: https://ncbi.nlm.nih.gov/gene/859
Set type: gene perturbation
Association: gene-gene associations by differential expression of gene A following perturbation of gene B
Measurement: gene expression by L1000 assay

Increased expression (250):
HERPUD1, PHLDA1, S100A7, RGCC, CA2, ABAT, MAT2A, ADD3, EMP1, SLC2A10, CXCL12, MT1E, GREM1, DHRS2, S100P, HMGCS2, TFDP1, SPRR3, COL10A1, MT2A, INHBA, COL11A1, PAN2, FABP4, ANXA3,
ADIRF, RHCG, SLC5A6, BMP4, EIF5A, GNAS, CCN2, CLTB, MT1HL1, THBS1, MT1H, MT1G, SFRP1, CEACAM6, KRT13, MBD2, PSMD4, CSK, MT1F, METRN, MCL1, ITM2C, ABLIM1, ID3, CRABP2,
L1CAM, NEBL, AKAP12, EIF6, KLK10, CHST15, MT1M, SNCA, SLCO4A1, SPRR1A, TIMP3, MT1X, ANXA6, CNN2, EIF5, CEACAM1, FDX1, PPIF, FIS1, ARHGEF3, HPD, ETFB, BEX4, SFRP4, TP53I3,
AZGP1, IVNS1ABP, ALDOB, TMPRSS11E, PIK3CD, PLIN2, WASHC4, AREG, SERPINB5, SORL1, DNAJB9, FBXO11, LTF, PCBP1, AOC1, TXNL1, ATP6V1H, TMEM204, GOLGA8A, PDCD4, MUC5AC, TCL1A, PI3, CRIP1, IFRD2,
DKK3, CYP4A11, PELI1, PSCA, KLF2, TMPRSS11D, IER5, SPRR2B, FKBP11, CLIC3, EPS8L1, TFF2, GPRC5A, SEC14L1, ACAA2, FSCN1, BMP7, MSLN, KLF6, MPO, ECHDC3, KLK6, SOX11, CRNN, NOLC1,
CSRP2, TUBB6, NOP16, COMP, MFAP5, HSPD1, SLC43A3, CDC20, ALB, SLC16A1, BAALC, DSG3, ETFA, PRDX2, CAD, CHGB, PEG3, SPARC, PALLD, PPA1, FXYD5, TMSB15A, FEZ1, CDV3, PLP1,
HNRNPAB, SLPI, GM2A, AKAP8, PAPSS2, HSPA1A, DLST, ALDOA, KLF7, UPB1, PLAUR, PLSCR3, FOXD1, SERPINB2, ACAA1, CLDN8, KLF9, MAL, AEBP1, GPX7, KLK8, GAS1, HSPH1, SUGCT, HTRA1,
PPRC1, LAMP5, PTGER4, ID1, STMN2, COX5A, DDX21, GAB2, F5, FOXG1, PFDN5, TIE1, MEIS2, ETNPPL, TFAP2C, UGT2B28, CLC, SLC38A2, RRM2, HMGA2, RAB21, PAH, LYPD3, NAMPT, RASSF2,
GOLM1, PDGFC, ATOX1, TPP1, LRRFIP1, LRRC15, IFITM3, RRAGD, MYBL2, TMEFF1, HSD17B6, RNF130, CARHSP1, CHEK1, TIMM8B, NTRK2, ACTN1, ZFHX4, RRS1, KLK13, PAX5, ACOT7, MDFIC, DACH1, RUNX3,
GPM6B, CHD7, CPT1A, PNMA8A, CSGALNACT2, HSBP1, RAB29, SLC16A5, CBFB, AFM, NPM1, CAMK2N1, FABP7, MME, U2AF1, BBOX1, CLIC5, SLC12A1, TSPAN13, MST1, SPHK1, PEBP1, PPBP, FGFR2, PEG10

Decreased expression (250):
TIMM22, GNA11, CHAC1, MAOA, TFPI2, ITM2A, CXCL9, AKR1C3, ADAMTS1, AKR1C2, IDO1, AKR1C1, SFTPB, MMP7, NAV3, CX3CR1, SSBP2, TXNIP, AGR2, ALOX5AP, CXCL10, VEGFA, COL4A5, IGFBP1, COL1A2,
LAPTM4B, BASP1, CCL20, XPO7, NIBAN1, NUPR1, SPON2, PAEP, DCLK1, GRB7, CP, DEGS1, PTPRD, CPM, EPHX1, ABCC4, CAV1, ENAH, COPS7A, ALDH1A1, SNX7, IKBKE, WFDC2, CD84, TLR4,
STC1, LDOC1, RRAGA, SLC7A11, PCDH9, CXCL13, DDAH1, LSM5, ENO2, APLP2, ASNS, C1QA, PLOD2, LYZ, GNG11, C1QB, CFH, NTS, HSPB1, HS2ST1, LAMC1, SERPINF1, ME1, LGR5, AKR1B10,
IGFBP5, C1S, TYROBP, C4BPA, BMI1, SLC34A2, MFHAS1, PLAAT4, ABCG1, RTN1, HSPB8, GCLC, ALOX5, RNASE6, SCGB1A1, TIMM17B, GALC, RNASE1, A2M, BCHE, WDTC1, ACACA, ADCY1, SFTPA2, CD7,
CD69, PLEKHB1, BAD, PLAT, P2RY14, DES, UQCR10, KDM5D, CD2, KIAA0930, EPS8, TFPI, CCL8, CCR1, COL15A1, STK39, OVGP1, PGGHG, AMIGO2, BTBD3, CXCL11, MTCL1, CCL2, FAM13A, CYBB,
PIR, ITGA8, PLD3, CD163, RPS4Y1, NOTCH2, CAMK1, THAP12, LDHB, P3H2, CXCL5, RXRA, KRT2, TLR2, ADAMDEC1, IL6R, CHKB, VSIG4, MAN2A1, CD3E, CCL19, SMS, RBPMS, EDIL3, FCER1G,
LPAR1, NOTCH2NLA, FCGBP, EPN2, NRXN3, IFT57, ST3GAL5, NVL, CST3, SCN3A, PSPH, ACTG2, APOC2, OGT, COL21A1, SEL1L3, GPX3, CPB1, KCNJ2, ATP2B1, RDH11, GZMA, PLEKHA5, C1R, PRUNE2,
CD4, SPART, SLC38A6, GLRB, SUB1, GUCY1B1, TOX3, NINJ2, ATP9A, ADAM9, PFN2, REG1A, TBL1XR1, PLPP2, COLEC12, DLG5, PPME1, CITED2, DPYD, FADS1, ZIC1, ACO1, COL6A3, MGLL, CA12,
BSG, MAGEB2, MLLT3, ACKR1, NOVA1, UGDH, CHST2, CROCCP2, FCGR2B, LITAF, GPNMB, P4HA1, OSR2, APOD, CNN3, TOB2, SFN, PTGS2, HMGB3, SDC3, SLC25A1, ATP2B4, CDKN2A, LUC7L3, GCLM,
AGAP1, ALG8, RELN, TIMP4, ZNF217, HNMT, SERPING1, FUCA1, GARS1, HDAC9, PYROXD1, ABHD14A, SRPK1, PLPP1, ADGRF5, POSTN, SMYD3, EFHC2, LIMCH1, PDE4D, SPOP, MARCHF3, STEAP1, GBP2, CNPY3
